CPC007 VCAP 6H-mls-0390943.0002-10.0
Homo sapiens, Enrichr library LINCS L1000 Chem Pert

Set type: genes differentially expressed after treatment with a drug or compound
Resource: https://clue.io/

Up-regulated or higher (20):
- SLC27A3 (solute carrier family 27 member 3)
- IGFALS (insulin like growth factor binding protein acid labile subunit)
- BNIP3 (BCL2 interacting protein 3)
- IL12A (interleukin 12A)
- TAF4 (TATA-box binding protein associated factor 4)
- HAVCR1 (hepatitis A virus cellular receptor 1)
- HSPG2 (heparan sulfate proteoglycan 2)
- NPAS2 (neuronal PAS domain protein 2)
- PRAMEF12 (PRAME family member 12)
- PCNA (proliferating cell nuclear antigen)
- PRKCI (protein kinase C iota)
- PWP1 (PWP1 homolog, endonuclein)
- IGF2R (insulin like growth factor 2 receptor)
- KCNK5 (potassium two pore domain channel subfamily K member 5)
- IFNGR1 (interferon gamma receptor 1)
- PTPN22 (protein tyrosine phosphatase non-receptor type 22)
- DTNA (dystrobrevin alpha)
- RRP1B (ribosomal RNA processing 1B)
- TBC1D1 (TBC1 domain family member 1)
- HUNK (hormonally up-regulated Neu-associated kinase)

Down-regulated or lower (29):
- AGRN (agrin)
- AKR1C1 (aldo-keto reductase family 1 member C1)
- AKT1 (AKT serine/threonine kinase 1)
- ALDH6A1 (aldehyde dehydrogenase 6 family member A1)
- ARL4C (ARF like GTPase 4C)
- ARL4D (ARF like GTPase 4D)
- ASGR2 (asialoglycoprotein receptor 2)
- AZI2 (5-azacytidine induced 2)
- BABAM2 (BRISC and BRCA1 A complex member 2)
- BCAT1 (branched chain amino acid transaminase 1)
- CASKIN2 (CASK interacting protein 2)
- CD84 (CD84 molecule)
- CDK13 (cyclin dependent kinase 13)
- CLSPN (claspin)
- CRB1 (crumbs cell polarity complex component 1)
- CRYZ (crystallin zeta)
- CYB5B (cytochrome b5 type B)
- CYFIP2 (cytoplasmic FMR1 interacting protein 2)
- DLK2 (delta like non-canonical Notch ligand 2)
- EPB41L2 (erythrocyte membrane protein band 4.1 like 2)
- GPR135 (G protein-coupled receptor 135)
- H4C4 (H4 clustered histone 4)
- HADHB (hydroxyacyl-CoA dehydrogenase trifunctional multienzyme complex subunit beta)
- HARS1 (histidyl-tRNA synthetase 1)
- INF2 (inverted formin 2)
- LHCGR (luteinizing hormone/choriogonadotropin receptor)
- PLS1 (plastin 1)
- SLC35F6 (solute carrier family 35 member F6)
- SNHG20 (small nucleolar RNA host gene 20)
